# HLI-373

Organism: Homo sapiens
Source: Enrichr library LINCS L1000 Chem Pert Consensus Sigs
Set type: genes differentially expressed after treatment with a drug or compound
Resource: https://maayanlab.cloud/sigcom-lincs/#/Download

Up-regulated or higher (246):
ABCG2, ACAA1, ACADM, ACYP2, ADI1, AGO3, AGRN, AKT3, ALDH1A1, ALDH1A2, AMIGO2, ANKRD10, ANXA5, AP1S2, APLP2, APOA2, APOBEC3G, ARHGAP29, ARHGDIB, ARID4B, ASCC3, ASPN, ATF5, ATF7IP, ATP10D,
ATP6AP2, ATXN1, BANK1, BAZ1A, BBX, BCLAF1, BECN1, BPTF, BSG, BTBD1, C1QTNF3, CAB39, CALD1, CAMK2N1, CAPN2, CCL2, CD74, CD93, CDC42EP3, CDK19, CEACAM6, CEMIP2, CEP70, CHGB, CHMP3,
CHMP5, CITED2, CNR1, COL15A1, COL3A1, COL4A5, COL5A2, COPS7A, CPE, CPM, CRABP1, CSGALNACT1, CSNK2A2, CST3, CTNNAL1, CUL3, CXCL10, CYFIP1, DAAM1, DAPK1, DDB2, DEGS1, DIS3, DKK2, DNAJC12,
DPP8, ELF1, EOGT, EPCAM, EPHA4, ERGIC2, ERLIN2, ETFA, F13A1, F2R, F2RL1, FAIM, FAM120A, FAM3C, FASTKD5, FBXL12, FBXO28, FBXO3, FGF13, FILIP1L, FLRT3, FOSB, FRY, FZD6, GALC,
GALNT7, GATA2, GBP1, GHITM, GLG1, HES1, HLA-DQA1, HLA-DRB1, HMGN5, HOXA10, HOXC6, IARS2, IFT57, IGF1, IGF2BP3, IL13RA1, IL27RA, INTS6, IRF8, IRS2, ISCA1, ISG15, ITGAV, KCTD12, KMT5B,
KRT7, KYNU, LEF1, LMO2, LYST, MAGEA3, MAGEA6, MAOB, MAP3K5, MAP4K3, MEIS2, MGST2, MICU2, MINPP1, MITF, MMP7, MOSPD1, MRPL33, MTUS1, MYO6, NBEA, NBR1, NCF2, NID1, NPTN,
NR2F2, NRP1, NT5E, NXT2, ODC1, OSR2, OXCT1, P4HTM, PABPC4, PAN2, PBX1, PBX3, PCF11, PDE10A, PDE8B, PDGFD, PDHX, PDLIM3, PDZK1, PEG3, PER2, PERP, PHACTR2, PLN, PLOD2,
POLR2K, POSTN, PPM1D, PPP1R7, PPP2R3C, PRKAR1A, PRPF40A, PSMD6, PSPC1, QPCT, RAD23B, RAE1, RAP2C, RBBP6, REV3L, RGS5, RNF167, RNF6, ROBO1, RPS6KA3, RRP12, RXYLT1, S100A7, S100A8, S100A9,
SCD5, SDC2, SEC23A, SERINC1, SERPINA1, SESN1, SFRP1, SLC30A1, SLC44A4, SMARCA2, SPAG1, STK3, SUN1, SVIL, TAP1, TASOR, TCIM, TCTN1, TDRD7, TESC, TGFB1, TIGAR, TIPARP, TKTL1, TMPRSS3,
TOP2B, TOX3, TRIB2, TRIP12, TSPAN12, TUT7, TXNIP, TXNL4B, UBE2E1, UBE3B, UPF3A, VCAN, YBX3, YME1L1, YRDC, ZBTB18, ZBTB38, ZC3HAV1, ZMAT3, ZMPSTE24, ZMYM2

Down-regulated or lower (242):
PPP1R3C, TSC22D3, NTRK2, SOWAHC, NUPR1, MT3, HAS2, DUSP5, AZGP1, FKBP11, CSRP1, SCAND1, LRP8, ID1, TBC1D16, SLCO4A1, SCD, GCLM, PFKFB3, PRUNE2, DDAH2, CHI3L2, KLHL9, CEBPA, NDRG1,
ATF4, UPP1, LGALS4, SLC7A1, ADGRG2, GSTM3, CSNK1E, FCGBP, KDM5D, ALAS1, NETO2, PHLDA1, RHOG, EIF4EBP1, GSTO1, PPP1R16B, PLAAT3, KAZN, STC2, PRR4, CEBPG, PLCXD1, SLC7A11, RPS4Y1, PGD,
AKR1C3, MAPT, NACAD, AUTS2, SLC11A2, PHGDH, PDGFA, MT1X, TGFBR3, ARHGAP22, NRCAM, TCF7L1, FOSL2, NDE1, MSMO1, STATH, CPT1A, ADIRF, PTX3, KRT19, CDCA4, EMP2, MAP1A, PCK2, VEGFA,
TSKU, FSCN1, TCN1, POLR3G, MGLL, LPO, FTH1, MT1F, CHI3L1, SERPINB3, CFD, NRN1, BHLHE40, BNIP3, STEAP1B, EFEMP1, TXNRD1, EVI2A, SCG5, AMDHD2, TRIM13, G0S2, MYC, SCRG1, PMP2,
FPR1, HSPA6, SLPI, TFF3, CA12, CDC25B, SPRED2, JMJD6, BLVRA, UAP1, AKR1C2, CPNE1, TALDO1, DDIT3, MAT2A, EIF1AY, STX1A, BEX1, CEBPB, ANK2, LPAR1, TUBA4A, AVPI1, ALDOC, SELENBP1,
FOSL1, HERPUD1, DNAJB1, CEMIP, PPIF, PRB3, PDE4DIP, NAMPT, JCHAIN, CXCL14, SPINK1, ASL, RFC4, XBP1, UCK2, TRIP6, BIN1, SLC2A3, TPST2, NOP53, SLC2A1, QDPR, RAB15, MT1M, SMAGP,
PMM2, ABL1, PLPP3, UCHL1, RPL10, ZMIZ1, PIM1, EPHB3, DSG3, RALGDS, NDRG2, VCAM1, PSAT1, ASNS, CHEK2, PPBP, RAB29, INSIG1, GLUL, ENO2, AKR1B10, CANT1, FBXO2, EBP, DDIT4,
IDI1, HSPA1A, IMP3, SH3BP5, SUMO3, TKT, EEIG1, DNMT3B, LARP6, FAM107A, HMOX1, PIR, PLIN2, ARHGEF2, IL1R1, NQO2, MME, MID1IP1, CXCL8, SMOX, PRODH, POLR2I, GNPDA1, DHCR24, GPM6B,
OXSR1, ARHGEF10, S100B, SLC20A1, CCNA2, SLC17A5, HAS1, AURKB, SEL1L3, FABP4, ADM, DMBT1, TRIB3, RHOB, ITPR3, C1GALT1, IER3, ARFIP2, CSTB, HK2, HILPDA, PRPSAP1, CHAC1, HMGCS1, RGS3,
NFIL3, HSPA2, PLCG1, CARHSP1, JUN, ACAN, PWP1, LTB, CXCL12, LSS, RNF24, CYB5A, RTN1, CBS, SDC4, WNT5B, SQSTM1
